Organism: Homo sapiens
Source: Enrichr library LINCS L1000 Chem Pert Consensus Sigs
Set type: genes differentially expressed after treatment with a drug or compound
Resource: https://maayanlab.cloud/sigcom-lincs/#/Download

Up-regulated or higher (246):
ABHD11 ACOT7 ACP5 ACTC1 ADA2 ADGRE5 ADGRG2 ADI1 AKR1B10 AKR1C2 AKR7A2 ALDH1A2 ALOX15B ALOX5 AMPD3 AP2A2 ARHGEF3 ARL4A ARMCX5 ARPC5 ARPP19 ATP6V0D1 ATP6V1B2 BMP2 BST2
BTG2 CADM1 CALB1 CAPZB CARHSP1 CASP10 CCNE1 CCNG2 CD19 CD79A CDA CDC20 CDKN2C CEACAM5 CFI CHIC2 CHN2 CILP CLEC3B CLEC7A COCH COL1A2 COL3A1 COL4A6 COL6A2
CORO1C COX7A1 CPM CRK CSRP1 CST3 CTSH CX3CR1 CYBA CYBB DDOST DFFA DIXDC1 DLD DLX2 DNM1L DUOX2 E2F2 ECM1 EGR3 EIF5A ELF3 EMP3 FASTKD5 FBXO21
FCN1 FDX1 FGG FGL2 FGR FHL1 FKBP5 FN1 FRZB G0S2 G3BP2 GAS7 GCH1 GCHFR GHR GM2A GNAI1 GNPTAB GPI GPM6B GPRC5A GPX3 GRIA2 GSTM3 GUCY1A1
HAUS2 HIGD1A HK3 HLA-DQB1 HMOX2 HPRT1 IARS2 ID1 ID3 IER5 IFI30 IFI6 IFITM1 IGFBP5 IL18 ISYNA1 ITGAM ITIH2 ITPR3 KCNAB1 KCNQ1 KCTD12 KDM5D KHDRBS3 KLF11
KLF5 KLK1 KRT19 LANCL1 LCMT2 LCN2 LGALS3BP LGR4 LILRA2 LUM LYPD1 MAFB MAP2K1 MBD2 MGP MMD MMP7 MPDU1 MRTO4 MSX1 MT1E MXRA7 MYRF MYT1L NAAA
NCF2 NDUFB2 NEFM NLRP2 NPIPB3 NPTN NPTX1 NPY NPY1R NRCAM NSG1 P2RY14 PAK6 PALLD PAX8 PCNA PCP4 PCSK1 PDIA3 PELI2 PENK PFKP PGAM1 PGK1 PIAS2
PLAT POLR2I POU2AF1 PPA1 PPID PRKCB PRMT1 PRR7 PRSS21 PSAP PSD3 PTGDS PTPRN2 PTTG1 PUF60 RAP1GAP2 RASA1 RBP4 RCAN2 RCBTB2 REEP1 RGS4 RIPK2 RIPK4 RNF139
RNF167 RNH1 SCG5 SCUBE2 SERHL2 SERPINA1 SH3TC1 SIDT2 SIK3 SLC25A14 SLPI SMAD6 SOBP SORD SPAG16 SPINK1 SRPK2 SST STUB1 STX1A SULT1C2 TAC1 TAGLN TBC1D9 TCEAL2
TLR4 TMEM100 TMT1A TNFSF13 TNNT1 TSPAN31 TSPAN7 UBE2C UBE2D1 UBL3 UGDH UGP2 UGT2B28 URI1 USP6NL UTP3 VDAC1 VNN1 ZBTB10 ZNF185 ZW10

Down-regulated or lower (247):
ABCC4 ABLIM1 ACOX2 ADGRF5 ADIRF AGRN AHSP ALDOB ANPEP APPBP2 AQP1 AQP3 ARHGAP26 ARHGDIB ARID1A ASXL2 ATN1 ATP13A3 ATP8B4 AUTS2 B4GALT5 BASP1 BBOX1 BCAM BCL3
BEX3 BPHL BPIFA1 CALR CAMK2N1 CCL19 CCL2 CCL5 CCND1 CCR7 CD2 CD34 CDC42BPB CDH5 CEBPA CERS2 CHMP5 CHN1 CLDN10 CLDN5 CLDND1 CLEC5A COL11A1 COL15A1 COL5A2
COPS7A CPA3 CRAT CRYL1 CTSZ CXCL10 CYB5A DAXX DEDD DEFB1 DEPP1 DLG3 DNAJC6 DPYSL3 DRC9 DST DYNLT1 EFHC2 EFNB2 EIF2AK1 ELANE ELF5 ENGASE EREG FASN
FBXL7 FDPS FGFR3 FMO2 FOXC1 FOXJ3 GAB2 GATM GDI1 GGH GMFG GNAS GNG11 GOLGB1 GOLM1 GOLT1B GPC4 GPR183 GRHPR GSAP GSTA1 GTF3A GTPBP8 HACD1 HAL
HBB HBD HLX HOPX HOXC10 HS3ST1 IFI27 IGFBP4 IL32 IL7R ITGA4 ITGB4 ITM2A ITPKB JMJD6 KBTBD11 KRT14 KRT15 KRT5 LAMP3 LARP4 LEPR LOX LRP5 LTBP1
LYZ MACF1 MAOB MAP7 MAPKAPK2 MAST4 MCF2L MELK MGLL MGST3 MMP9 MPO MRPL58 MS4A3 MSMB MTA1 MUC5B MYB MYO6 NDUFB1 NDUFS4 NEMP1 NES NFKB2 NFKBIB
NMRK1 NNMT NPEPL1 NPIPA1 NQO2 NR4A2 NUP85 OS9 OXTR PAK2 PCK1 PDZK1 PERP PIR PLAAT3 PLPP2 PLPPR4 PLXNA1 PMP22 POMZP3 PPOX PRPF3 PRRC2B PSMD5 PTMS
PTPRZ1 PTX3 RAI14 RASSF2 RGCC RGS1 RHOBTB1 RPS6KA2 RUNX1 S100A7 SCAMP4 SCD SCGB1A1 SCRN1 SERPINA3 SERPINE2 SF1 SF3A2 SFXN3 SHB SHC1 SIK1 SKP1 SLC12A7 SLC17A3
SLC22A4 SLC39A8 SLC6A8 SLC7A1 SMAD1 SMC1A SMURF2 SRPX ST3GAL1 STATH STX7 SYCP2 TBC1D16 TBC1D4 TCF4 TEX30 TFAP2C TFF1 TLK2 TLN1 TMCC2 TMEM204 TNC TNFAIP1 TNFAIP6
TNK2 TOB1 TP63 TPM2 TRIB2 TSPAN5 TUBB2A TXN UNC13B UPK1B VCAM1 VPS28 WBP2 WDTC1 WWC3 YIPF6 YPEL5 YWHAE ZBTB18 ZFHX3 ZHX2 ZNF395

Set: Beta-Alanine
